Organism: Mus musculus
Source: Enrichr library Gene Perturbations from GEO
Set type: genes differentially expressed after knockdown, knockout, mutation or overexpression of the named gene
Resource: http://www.ncbi.nlm.nih.gov/geo/

Up-regulated or higher (161):
1200016E24RIK, 1700023H06Rik, 2010315B03Rik, 2310007O11Rik, 4930432B10Rik, 5430410E06Rik, 5730455P16Rik, 6330565B04Rik, 8430429K09Rik, A130019P10Rik, Ccr9, Agpat1, AI451250, Amotl2, Asz1, Axin2, B830007D08Rik, Bak1, Bcl11b, Bcl2l1, C1galt1, Cd3d, Cd3g, Cd8a, Cd8b1,
Cdh5, Cenpl, Cercam, Cftr, Chd3, Clec10a, Clip2, Cma1, Ctdsp1, D730035F11Rik, Daam2, Dchs1, Dusp7, E430024C06RIK, Eif2s3x, Ephb4, Erdr1x, Fhod1, Foxm1, Fzd8, Gata5, Glb1l2, Glp1r, Gm2223, Gm6756,
Golt1b, Gpbp1l1, Gstt1, H2-D1, H2-Ea, H2-K1, H2-Q2, H2-Q5, Hdac7, Hnrnpa3, Hspa1b, Hyou1, Ifi27l2a, Ifi44, Ifit1, Il20rb, Isg15, Itga4, Itga6, Jag1, Kcna3, Kif23, Lgals3bp, Lhx6, Limd1,
LOC381765, LOC665506, Lsm8, Ltbp4, Lyve1, Lztfl1, Max, Mex3d, Mid2, Mkrn3, Mllt1, Mmp11, Mrtfa, Mtr, Myo6, Ncbp3, Nckap1, Ndst1, Noa1, Notch3, Nphs2, Npl, Npnt, Nrsn2, Oasl2,
Opcml, P4ha3, Paqr3, Pbld2, Pcdh1, Pfas, Pign, Plekhj1, Plekho1, Polr2a, Ppbp, Ppp1r10, Prnd, Ptk7, Pxylp1, Rag1, Rara, Rasip1, Rbis, Rbm45, Rftn1, Rfx7, Rnf125, Rnf152, Rnu7,
Rtkn2, Scaf1, Scn3b, Sec16b, Sirpb1a, Skic2, Slc35c1, Smg7, Snai1, Spaca3, Spock2, St6galnac5, St7, Tbx2, Tcf7, Tead2, Thy1, Tie1, Tipin, Tlcd2, Trim12c, Trim32, Trim68, Trim8, Ttc6,
Ttyh3, Veph1, Wnt2, Xist, Zfa-ps, Zfp111, Zfp146, Zfp395, Zng1, Sp2, Zzef1

Down-regulated or lower (439):
0710001D07Rik, 130004C03, 2010109K09Rik, 2210016H18Rik, 2310061I04Rik, 2500002B13Rik, 2610027H17Rik, 2900072G11Rik, 5430414B12Rik, 5830443J22Rik, 9930031P18Rik, AA407881, Abca8a, Abhd3, Acaa1b, Acadm, Acadvl, Acot13, Acox2, Acsm1, Actc1, Actn2, Adgre4, Adig, Adipoq,
Adm, Afp, Agr2, Agr3, Agtr2, Ahsg, Ahsp, AI605517, Ak7, Ak8, Akr1c18, Alb, Aldh1a1, Aldh1a7, Aldh3a1, Aldob, Ambp, Ampd3, Ang3, Angptl3, Ankrd1, Aox1, Aox3, Apcs, Apoa1,
Apoa2, Apoc1, Apoc2, Apof, Apol11b, Arhgdig, Armh4, Arsk, Asb2, Asns, Atf3, Atp6v0d2, AU040972, B230216N24Rik, B430316J06Rik, B930025B16Rik, BB144871, BC048546, Bdh1, Bhlhe22, Bhmt, Bmp2, Bmp2k, Bpgm, Bpifa1,
Bpifb1, C130051F05Rik, C130075A20Rik, C1qtnf3, C920006O11Rik, Ca3, Cabcoco1, Calml3, Calml4, Cap2, Capsl, Casq2, Cav3, Cbr2, Ccdc162, Ccdc181, Cckar, Ccl19, Ccl5, Cd300lb, Cd68, Cdhr4, Ces2g, Cfap119, Cfap126,
Cfap144, Cfap161, Cfap206, Cfap300, Cfap96, Chad, Chchd10, Chil3, Chrnb1, Cidea, Cidec, Ckm, Ckmt2, Clec3b, Clec4a3, Clec4n, Clstn2, Clu, Cnmd, Col11a1, Col2a1, Col9a1, Cox6a2, Cox7a1, Cox8b,
Cp, Cps1, Cpt1b, Csrp3, Cth, Cthrc1, Ctss, Cxcl17, Cyp1a1, Cyp1b1, Cyp2a5, Cyp2d26, Cyp2e1, Cyp3a11, Cyp3a41b, Cytl1, D15Wsu126e, D17Ertd165e, D17H6S56E-5, D830026I12Rik, Daglb, Dcn, Ddit4, Ddx3y, Deup1,
Dhrs11, Dhrs7c, Dis3l, Dmkn, Dnah6, Dnah7b, Dnajb13, Dnali1, Dner, Dpep1, Drc12, DXErtd242e, Dynlrb2, Ear12, Ear3, Ebf2, Ecrg4, Efcab10, Efhc1, Egr2, Egr3, Eif2s3y, Enkur, Eno3, Eno4,
Ephx2, Evi2a, F2, Fabp1, Fabp3, Fabp4, Fam216b, Fam3d, Fbp1, Ffar4, Fga, Fgb, Fgf12, Fgfbp1, Fgg, Fhit, Fhod3, Fpr1, Fpr2, Frmd5, Fst, Fxyd6, Gabrb1, Gc, Gclc,
Gdf10, Glo1, Glul, Glycam1, Gm19935, Gm5817, Gnmt, Gpx2, Gsta3, Gstm1, Gsto1, H2-Q10, H2-Q7, H2bc4, Hbb-y, Hc, Hdc, Hemgn, Hjv, Hoatz, Hspa1a, Hspa4l, Hspb3, Hspb7, Ifitm6,
Igfbp1, Igkv6-23, Igkv8-30, Iglc2, Iglc3, Il1rn, Inmt, Irak1bp1, Itgb1bp2, Itgb8, Itih3, Itih4, Itih5, Kcna5, Kdm5d, Klhl30, Kng1, Krt79, Ldb3, Lgals3, Liat1, Lmod2, LOC100038947, LOC552876, LOC552901,
Lpl, Lrrn4, Lrg1, Lrrc23, Lrrc26, Lrrc34, Lum, Ly6d, Ly6g6d, Ly6k, Lypd2, Lypd6, Macrod1, Mad2l1bp, Mapk10, Marco, Matn2, Mb, Mcrip2, Meig1, Mien1, Mir100hg, Mkx, Mlf1, Mob3a,
Morn5, Ms4a1, Ms4a4d, Mt2, Mterf2, Muc16, Muc5b, Mybpc3, Mybphl, Myh6, Myl3, Myl4, Myl7, Mylk3, Mylk4, Myom1, Myom2, Myoz2, Naip2, Ncf4, Ndel1, Ndrg4, Nfe2l2, Nfkbiz, Nme5,
Ear2, Nudt12, Obscn, Olr1, Osgin1, Osr1, Otop1, Pah, Pcdh7, Pcdhb11, Pcdhb3, Pcdhb7, Pcdhb9, Pck1, Pctp, Pdk4, Penk, Perp, Pfdn6, Pgam2, Pigf, Pglyrp1, Pi4k2b, Pierce1, Pierce2,
Pigbos1, Pla2g4a, Plaat3, Plbd1, Plekhb1, Plg, Plin5, Pln, Ccn3, Rbp4, Rbp7, Pon1, Popdc2, Pparg, Ppil6, Ppp1r36, Mbp, Ptn, Pzp2, Rarres1, Rasgef1b, Rbm20, Rdh7, Rec114, Reg3g,
Retnla, Rhag, Ring1, Rnase6, Rnf128, Rnf186, Ro60, Ropn1l, Rps4l, Rrp8, Rsph1, Rsph10b, Rsph4a, Ryr2, S100a4, Sbspon, Scara3, Scara5, Scd1, Scgb3a1, Scgb3a2, Serpina1a, Serpina1c, Serpinc1, Serpine1,
Serpinf1, Spp1, SIGLEC5, Slc10a6, Slc27a2, Slc2a1, Slc46a1, Slc6a4, Sln, Smpx, Snord47, Sox2, Spa17, Spaca9, Spdyaos, Spi1, Spmip6, Srl, Strip2, Synpo2l, Tcap, Tcp11l2, Tecrl, Tent5c, Tfec,
Tff2, Tfpi2, Tg, Thbs2, Thrsp, Tlr2, Tmem107, Tmem178, Tmem182, Tmem205, Tmem212, Tmem232, Tmprss4, Tnnc1, Tnni1, Tnni3, Tnnt1, Tnnt2, Tpd52l1, Tpp1, Treml4, Trim34a, Trim5, Trim63, Ttc29,
Ttn, Ttr, Tubb5, Tyrobp, Ucp1, Ugt1a10, Uox, Uty, Vps52, Vtn, Xlr4b, Zbtb16, Zfhx4, Zmynd12

Gene list: Nfe2l2 KO mouse GSE29632 sample 2152
Study: GSE29632
